# CD40LG

Organism: Homo sapiens
Source: Harmonizome dataset LINCS L1000 CMAP CRISPR Knockout Consensus Signatures
Set type: gene perturbation
Association: gene-gene associations by differential expression of gene A following perturbation of gene B
Measurement: gene expression by L1000 assay

CD40 ligand. The protein encoded by this gene is expressed on the surface of T cells. It regulates B cell function by engaging CD40 on the B cell surface. A defect in this gene results in an inability to undergo immunoglobulin class switch and is associated with hyper-IgM syndrome. [provided by RefSeq, Jul 2008] (NCBI Entrez Gene Database, 959)

Increased expression (250):
PLK1, TARP, CEBPA, FABP1, CD320, CHKB, DCXR, HMGB3, DLGAP5, KIF20A, WWTR1, ACAT2, GLO1, FBXO11, IMPA2, JPT2, NME4, WDR7, SLC37A4, AGR2, BPHL, BIRC5, RAPSN, TMEM106C, ATP8A1,
LSM5, LSM2, LST1, EPHB2, CCNF, BCHE, H2AX, NEIL3, DHFR, NUCKS1, NOX1, DPYSL3, CPVL, NPY, SPC25, L1TD1, AURKA, CDCA3, ATP10B, CCNA2, PIMREG, HMMR, KLHL23, AMD1, NCAPD3,
TMEM38B, EIF4E, HNRNPA3, CIT, KRT20, CGA, UNC13B, FGFR3, GINS1, LTBP1, CLCA1, TYROBP, ERLIN2, GPA33, GTSE1, SRGN, LBR, CRLF1, NANOG, ADGRA3, DEGS1, ARL6IP1, CUX2, CDC20, CDKN1B,
NETO2, COQ2, HADHA, OIP5, CTSK, KIF4A, TOP2A, NKX2-1, FAM13A, SORL1, EPHA4, NDRG3, TPX2, UGT2B17, RLIG1, HMGB1, CBR3, SLC3A1, USP48, KIF15, NR1I2, ANXA6, SFTPA2, KIF11, TNC,
RHOT1, ACAA2, MCM6, GZMK, ADGRF5, ANP32E, UBE2C, SLC2A4RG, PLN, C1orf54, RNASEH2A, PCYOX1L, DNASE1L3, SPAG5, TECR, ARHGEF12, BUB1, GPSM2, PRKDC, CCL5, CKAP2, RNF144A, SKIC8, DMBT1, SUCLG2,
ASH2L, FBP1, LEFTY1, PRRC2A, SIRT3, AMACR, RRM1, VEGFA, PRDX2, NUSAP1, RGS1, GSTA4, NEK2, ATRAID, TMEM14B, KIF20B, LMO3, POU5F1B, DNMT3B, FOXM1, TACC3, SRRM1, PLP1, JADE2, CST3,
DTYMK, PPT1, REG3A, ASF1B, HSDL2, MDC1, CYP39A1, NSD2, BCL11B, DNTT, MMUT, ERBB2, COX16, PSRC1, ASF1A, USP7, ASCL1, ZDHHC4, FBXO5, DDHD2, COL4A3, ANGEL2, IL33, TRMT5, TIA1,
VDAC3, PPA2, LIG1, B3GNT1, LMNB2, ZBTB18, MRTFB, TRAPPC4, HELLS, PCCA, DLEU1, LGALS13, SNRNP25, KIF18B, SCNN1A, BRCA1, CDC25B, ERI2, CDKN3, AURKB, BRD3, PRIM1, DEK, RUFY3, NAT2,
CENPF, SLC26A2, FBXW2, RAB20, AGPAT1, POLE2, DACH1, ENO2, AKAP7, PCP4, CCNB2, PRDX4, CDX2, SHCBP1, ARHGEF10, ITGB2, NR3C2, CENPE, IPO9, ABCC4, DIRAS3, MAP7, FASN, AUTS2, LRP4,
SLC25A15, ZBTB20, DEPDC1, ASPM, ARSL, DHCR7, CBX3, LANCL1, MTHFD1, REG1B, HAL, AKR7A2, MTARC1, GAS2, LAGE3, TTC19, TENT5C, ECI2, PTTG1, CDC25C, SORD, NVL, ENPP1, FUS, NRGN

Decreased expression (248):
TACSTD2 KRT14 KRT17 KRT7 GABRP KRT5 KRT19 EMP1 SERPINB2 CSTA ANXA1 SLPI SSBP2 KRT23 FABP4 TRIM29 KRT6A KRT15 MX1 ISG20 CDKN1A PERP ADAM10 S100A2 HMOX1
MAGEA3 KRT6B IFI27 HSPA1A TM4SF1 ATF3 GNAI1 NEAT1 CA2 ARPP19 CXCL8 SERPINB5 SCGB1D2 LAMB3 TPD52L1 S100A9 ASNS SCGB2A2 KLK10 DUSP5 SFN FADS3 ASS1 TNFSF10 IL1RN
IER5 HSPA6 MMP7 COL11A1 STC2 CD55 TFPI2 MFAP5 KRT16 TGFA CHAC1 CRISP3 IFIT1 EGR1 KRT13 ABLIM1 ANXA2P2 DNAJB2 AMDHD2 CRABP2 SNAI2 SPRR3 RGCC PPP1R15A ADM
CRYAB BEX4 CYP1B1 PLK2 KYNU EGFL6 AKAP12 PLCB1 HLA-B DRC9 RELB GPNMB TP63 TNIP1 SGK1 MVP PPL VLDLR BTG2 NT5E GRB7 SERPINA5 HSPA2 VTCN1 SCGB2A1
ATP6V1C1 KLHL24 SYNE3 DEFB1 CCNG2 H2BC12 SPRR1B COL15A1 JUNB GBP2 AIM2 CSRP3 MME CD40 KLK5 G0S2 FXYD3 TXLNA IFIT3 MAFF SLC7A11 TM4SF4 PMAIP1 DCN OXTR
LAMC2 SPRR1A DNAJC6 APOD MAGEA1 AHNAK DSG3 IFI44L RTP4 S100A14 SLC38A1 ISG15 IFI16 SH3GLB1 TUFT1 ROBO1 SGCE PEA15 MT1X NCOA3 SHC1 SAT1 BAMBI OGFRL1 PSCA
KLK6 SPRR2B NTRK2 H1-2 CLTB TYMP ARNT2 RRAGD GSN H2AC6 DDIT3 BIK CHST15 RIPK2 MCL1 ATP2B1 HERPUD1 GNAS ARHGEF3 HERC6 POLDIP2 UCHL1 TIPARP F3 PEG10
RAB7A KLF4 GNG11 BHLHE41 BTG3 LY6D SFRP1 TRIB3 EHF LIMK2 CLDN7 C1S S100A7 WWC1 PIP THBS2 ITGB4 ZBED2 MMP10 OSR2 PLAAT3 DHRS2 LYPD3 SPINK1 PRAME
SLC7A7 C3 SP100 LAD1 IGF2BP3 SERPINB1 LAMA3 LOXL1 FMO1 GPRC5A IRF9 KLK11 ADAMTS1 SDC4 ALB MMP11 IL6 TRPS1 TUBB2A PFKFB3 YBX3 ZEB2 HSD17B2 MAP1LC3B KLF5
MYRF RRAD S100A11 LY96 HDAC9 IRF7 SLC31A2 SMURF1 PI3 MIR22HG SWAP70 MAPK6 CTTN TAP1 ANXA5 SPATS2L GADD45A RSRC2 MARCHF6 ZMAT3 ABHD4 RHCG MYC

Link: https://ncbi.nlm.nih.gov/gene/959
